Organism: Homo sapiens
Source: Enrichr library LINCS L1000 Chem Pert
Set type: genes differentially expressed after treatment with a drug or compound
Resource: https://clue.io/

Up-regulated or higher (44):
- ADCYAP1 (adenylate cyclase activating polypeptide 1)
- PRLH (prolactin releasing hormone)
- PPP1R14B (protein phosphatase 1 regulatory inhibitor subunit 14B)
- ETF1 (eukaryotic translation termination factor 1)
- SQLE (squalene epoxidase)
- PTMA (prothymosin alpha)
- PRX (periaxin)
- FOXM1 (forkhead box M1)
- TAPBPL (TAP binding protein like)
- C5 (complement C5)
- BEX4 (brain expressed X-linked 4)
- CTNNAL1 (catenin alpha like 1)
- NQO2 (N-ribosyldihydronicotinamide:quinone dehydrogenase 2)
- GNL3L (G protein nucleolar 3 like)
- KDM4A (lysine demethylase 4A)
- CNPPD1 (cyclin Pas1/PHO80 domain containing 1)
- ITGB5 (integrin subunit beta 5)
- ZNF451 (zinc finger protein 451)
- ATP2A3 (ATPase sarcoplasmic/endoplasmic reticulum Ca2+ transporting 3)
- NR2E3 (nuclear receptor subfamily 2 group E member 3)
- PGAM1 (phosphoglycerate mutase 1)
- AHNAK (AHNAK nucleoprotein)
- HOXA11 (homeobox A11)
- CLEC16A (C-type lectin domain containing 16A)
- SPIDR (scaffold protein involved in DNA repair)
- MAN2B1 (mannosidase alpha class 2B member 1)
- PHKA1 (phosphorylase kinase regulatory subunit alpha 1)
- NOP14-AS1 (NOP14 antisense RNA 1)
- INF2 (inverted formin 2)
- ZNF821 (zinc finger protein 821)
- NPRL3 (NPR3 like, GATOR1 complex subunit)
- NRXN2 (neurexin 2)
- NPEPL1 (aminopeptidase like 1)
- IGHM (immunoglobulin heavy constant mu)
- PRPF4 (pre-mRNA splicing tri-snRNP complex factor PRPF4)
- PEBP1 (phosphatidylethanolamine binding protein 1)
- DLD (dihydrolipoamide dehydrogenase)
- GINS3 (GINS complex subunit 3)
- ZNF83 (zinc finger protein 83)
- CLCNKB (chloride voltage-gated channel Kb)
- UBR7 (ubiquitin protein ligase E3 component n-recognin 7)
- IFT81 (intraflagellar transport 81)
- REEP4 (receptor accessory protein 4)
- APEH (acylaminoacyl-peptide hydrolase)

Down-regulated or lower (20):
AKT1 DHRS7 TIMM17B PNLIPRP2 NR2F6 LSR TSPAN4 CD207 OXCT1 EML3 KEAP1 DLEC1 MYDGF PSMG1 RARB ZNF586 PMPCA NPBWR2 ST3GAL6 COG7

Set: CPC017 NPC 24H-ag 556-10.0
